BRD-K06476055_-666_VCAP_6.0_h_10.0_um
Homo sapiens, Harmonizome dataset LINCS L1000 CMAP Signatures of Differentially Expressed Genes for Small Molecules

Set type: small molecule perturbation
Association: gene-small molecule associations by differential expression of gene following small molecule perturbation
Measurement: gene expression by L1000 assay

Increased expression (10):
- ALCAM (activated leukocyte cell adhesion molecule)
- TSPAN8 (tetraspanin 8)
- MARCKSL1 (MARCKS like 1)
- STAT3 (signal transducer and activator of transcription 3)
- FADS1 (fatty acid desaturase 1)
- GOLGA8A (golgin A8 family member A)
- CCND1 (cyclin D1)
- FUCA1 (alpha-L-fucosidase 1)
- ADAMTS1 (ADAM metallopeptidase with thrombospondin type 1 motif 1)
- HMGCS1 (3-hydroxy-3-methylglutaryl-CoA synthase 1)

Decreased expression (13):
SULF1, H4C3, HSD17B6, NID1, G0S2, ARMCX1, BPHL, GPM6B, CD93, MGP, SFRP4, PLN, ITGA4
